# Ddx3X Degron Covering Variants GSE157063 2

Organism: Homo sapiens
Source: Enrichr library RNAseq Automatic GEO Signatures Human
Set type: genes differentially expressed between conditions of a GEO RNA-seq study

Up-regulated or higher (250):
ABL2, AC004057.1, ADRM1, AEN, AFG3L1P, AGAP6, AJUBA, AKAP17A, AKAP8L, ALOXE3, AMOTL2, ANKLE2, ANKRD13A, AP3D1, ARRDC3, ARRDC4, ATAD3A, ATAD3B, ATF3, ATF4, AUP1, AXL, B4GALT2, BCAR1, BCAR3,
BIRC3, BOP1, BRD2, BRIX1, BRPF1, C19orf48P, CCDC137, CCDC59, CCN1, CCNL1, CD55, CDC25A, CDC37L1, CDC42EP1, CDKN2AIP, CDV3, CEBPZ, CELSR3, CH507-42P11.8, CLCF1, CLK1, CLK4, CLTB, CLUH, CPA4,
CRCP, CRY1, CSNK1E, CSRNP1, CTNNAL1, CXCL8, CYLD, CYP1A1, DDAH1, DDX21, DDX3X, DDX49, DGKD, DHX30, DNAJC2, DNAJC25, DNTTIP2, DUS1L, DUSP14, DUSP5, DYNLT2, E2F4, EBNA1BP2, EGR1, EIF2S1,
EIF5, ENTR1, EPC1, EPHA2, ETS1, F3, FAM53C, FEM1A, FHL2, FOSL1, FOSL2, FXR2, GADD45A, GADD45B, GEM, GJB3, GORAB, HBEGF, HDAC9, HSPA14, IFI6, IFIT2, IFRD1, IL6R, IQCB1,
IRAK1, IRF2BP2, IRS2, JUN, KCMF1, KHDC4, KIFC3, KLF10, KLF4, KLF5, KPNA4, KRT80, LAMB3, LATS1, LATS2, LTN1, MAFF, MAFG, MAK16, MBD1, MCM2, MCMBP, MLH1, MRTO4, MTRR,
MXD1, MYBL1, MYC, NEDD4L, NF2, NFKB1, NFKB2, NFKBIA, NFKBIB, NIFK, NOCT, NOL6, NOP56, NOP58, NT5E, NUP98, OASL, PAK1IP1, PAN2, PARD6B, PCF11, PCGF6, PCSK5, PDLIM2, PEA15,
PIEZO1, PIP5K1A, PISD, PLA2G4C, PLEKHG4, PLK2, PMAIP1, PNO1, PNPT1, PPIF, PPP1R14B, PPP1R15A, PRPF38B, PRPF39, PSMC3IP, PTBP2, PVR, RBM39, RELB, RGPD5, RIOK3, RNF138, RRP12, RSRC2, SAMD4A,
SAP30BP, SBDS, SBDSP1, SCRIB, SDC4, SEC31A, SIK3, SLC12A4, SLC25A25, SLC35F2, SLC3A2, SLC7A5, SNAPC1, SNHG32, SPTY2D1, SRPRB, SRSF2, SRSF3, SRSF7, SRXN1, ST7L, STC2, TAF4B, TCEA1P2, TDG,
TENT5B, TERF2IP, TFE3, THUMPD2, TIMM44, TIPARP, TJAP1, TLK2, TNFAIP1, TNFAIP3, TNFRSF10D, TNFRSF12A, TOMM40, TOP3A, TRA2B, TRAF1, TRIO, TRMT1, TRMT13, TRMT6, TUBE1, UBA2, UBC, UGCG, UPP1,
URB1, USP1, USP15, USP36, USP43, WAC, WASH7P, WDR43, WTAP, XPO6, YOD1, YRDC, YTHDC1, YY1AP1, ZBTB2, ZBTB21, ZC3H15, ZFAND2A, ZNF23, ZNF267, ZNF317, ZNF554, ZNF598, ZNF768, ZNF777

Down-regulated or lower (250):
DGKA, ASPM, KREMEN1, NR2F1, ATP5MC2, PLOD1, WNT16, MBNL2, EIF4EBP2, DPY19L1, ADD3, TJP3, MLEC, POPDC1, VANGL1, TP53INP1, ROCK2, PGK1, ZNF704, GAPDH, RASSF2, SYNE2, KITLG, CRYZ, ZDHHC20,
SLC5A3, KIF20A, GPSM2, LANCL1, PDE4B, TOP2A, RIMS3, RCAN3, DAZAP2, FADS1, SLC1A3, KLK6, PNRC1, CD9, PFKM, KLHL36, SLC44A1, SMARCA1, STRA6, ARL4D, IDH2, NIPSNAP1, SESN3, AL133244.1, CYP24A1,
EHBP1L1, ARF3, LITAF, PGM2L1, CMTM7, PLOD2, TNNT1, ZMYM3, FUCA1, CPOX, ELMO3, GOLM2, ARL6IP1, TP53I11, APEH, DNAJC22, NEURL1B, KLK7, CENPF, CTSB, SLC25A23, CALR, GNPTAB, GPR162, PRSS8,
KANK2, JCAD, PDCD4, ID1, SERPINB5, UBB, NIN, HMGB3, DLGAP5, FAM114A1, ANP32E, TCAF1, NEBL, ID3, PTMAP5, TMC6, RAB5B, CRIP2, VPS13D, CFL1, ISYNA1, BMP4, RASSF8, REEP3, AGPAT1,
SH3BGRL, CBX5, MSI2, DCAF11, SOX4, PRCP, PRAME, REEP6, NDRG1, MEF2C, CDC25B, MIB1, ATL3, TRIM2, SAT1, ARHGAP18, NUCB1, ZBTB20, LRBA, EFNA3, ANXA6, RAB11A, FAT1, AHNAK2, ANXA1,
CDC42EP4, NKD1, MAVS, GPC4, PDLIM5, PTMA, NUCKS1, ATF7IP, ALDOC, CLDN4, DDIT4, SMIM14, MAN1A1, ETV1, SOD1, IRF6, LTA4H, ST13, CRTAP, BBX, FDFT1, ABLIM1, HSPA1B, RBL2, TIAM1,
UHMK1, KIAA0232, HNRNPH2, ZYG11B, CALD1, GM2A, TNRC6B, DUSP6, FBXO2, SEMA3A, MKNK2, CAT, MIMS2, SLC38A2, PTBP3, SEMA3C, ELF3, GABARAP, ESRP1, USP46, SCNN1A, VSNL1, FDXR, INPP4B, NQO1,
GOLGB1, TMEM63B, CTNND1, KDELR3, RBBP7, SREBF1, TUBB, DHRS3, PCYOX1, PRMT2, MALL, MARCKSL1, LGALS1, GDF15, ARHGEF3, CNN2, DYNLT3, PERP, LHPP, WDR54, RTN3, GLG1, BNIP3L, ECI2, DPYSL2,
SKAP2, RALGPS2, RP5-850E9.3, KLHL24, EPB41L1, KIAA0040, KNL1, EHF, H3-3A, PLD1, PPP2R5D, CAMK2D, EFR3A, RFX5, STMN1, COPG2, ITM2C, SLC37A4, KRT19, MTUS1, RNF141, CYB5B, SCRN2, PTGES, CDKN1A,
SLC26A2, VCAN, CDC42BPA, AIF1L, RAB3B, DCBLD2, ZBED6, POMGNT1, TKT, IL17RD, HMG20B, PPARA, SCD, CHST6, PSME1, PLEKHB1, IDH1, PLEKHA2, HEATR5A, PAPSS1, PPP3CA, PBXIP1, PDP1, MAML2, BTBD3

Study: GSE157063
